# PINK1 KO MOUSE GSE60413 SAMPLE 2268

Organism: Mus musculus
Source: KEA3, kinase perturbations GEO library
Content: genes that change after a single kinase is perturbed (GEO study)

Genes (279):
Slc16a2, A930041H05Rik, Meig1, Pkdrej, Adgrg3, P3h3, Ltbp4, Efcab12, Aplnr, Tyms, Nrl, Gm6756, Taf7l2, Slc4a9, Sgk2, C80143, 5730433K22Rik, Tecpr2, Cabcoco1, Lypd6b, Cand2, 2210402A03Rik, Il15, Npc1l1, Bach2,
Serpinb3a, 5730416O20RIK, Dlx6os2, Adgb, Mir124a-1hg, Arhgap33, Olfml3, Hemk2, 2900052L18Rik, Zfp9, Tgfb3, Chil4, Gm14168, C030044O21Rik, D2Ertd623e, Gsx1, Gm20747, Tex19.1, 4833414E09Rik, Acp7, C630004L07Rik, Ntsr1, Vamp2, 4933401H06Rik, AA763521,
Rgma, Msln, 4930554H23Rik, Dusp23, Slc30a8, A930012M21Rik, Art4, Cldn16, Aanat, Coro6, 8430437O03Rik, Zfp1003, Cdh15, Plin5, Pink1, C1qtnf2, 1010001B22Rik, 2700022O18RIK, C030041B07Rik, Morc2b, BC068157, Hsbp1l1, Mesp2, Selenon, 3100003L13Rik,
Actg2, 2900064B16Rik, Gm5859, 9530019H20Rik, Dlk1, Camsap3, Mup7, Mettl27, Scgb3a2, Acsm3, Adrb3, Gm9861, Hes5, A930036K24Rik, Col24a1, Bloc1s3, Lrig2, 8030425K09Rik, 9830166K06Rik, Shank1, Cspg4, Pth1r, Acr, S100a9, 9230102K24Rik,
Lcmt2, Irf6, 2900073C17Rik, C77673, Drd2, AU022240, Nkx2-2, Gm21953, Clta, Frmpd2, Cnr2, Catspere2, Caskin1, Cep83os, Spred3, Gm13262, S100a8, Cacng4, 5330423I11Rik, Map1a, Foxred2, LOC100048743, Fut9, LOC100503186, Smim1,
Rasd2, 9130221J17Rik, Gm4285, Gm4632, Ctdnep1, LOC100040645, Gm17597, E330027M22Rik, Nanog, Vwce, Jph4, Extl1, Zswim8, Teddm2, Eppk1, Ahsp, Epop, Phgdh, Dmrta2, Arhgap36, 6330411D24Rik, Lhx1, Col26a1, Rslcan18, GM17456,
D8Ertd503e, Rbm11, Zfp867, Notch3, Hs6st1, D10Ertd638e, Rnf208, 4933421D24Rik, Tal1, Lgi4, H1f8, Spen, 5930427L02Rik, Gm6682, Slc38a5, Or10d5j, AW552393, R3hdm2, Gm3893, AI414330, C78893, Tmem121b, C76798, Ihh, 4933424M12Rik,
9930012K11Rik, Fgb, 2010003K10Rik, Ehhadh, Fbn2, Camk2n2, 6720468P15Rik, Cybrd1, Mid1, C78505, A330068G13Rik, 6230424C14Rik, Gfi1b, Polr2a, D5Ertd422e, 3110021A11Rik, Nrip2, AI596198, B430203I24Rik, AU020745, Aym1, Zfp773, 4833412E19Rik, GM19824, Ccl27b,
F13b, 8430429K09Rik, A230057D06Rik, Stk32b, Fbxl16, Lyzl4, Celsr3, Erc1, Ngp, Asb5, 4632428C04Rik, Or1e36-ps1, Ston2, Mrgpre, D9Ertd241e, Ttyh3, Trim32, Scn10a, Vmn1r9, Epha2, C2cd4c, Gm9930, Carmil3, Sowaha, Robo3,
Adamts18, E2f2, Hhipl1, GM19879, Ak8, 2610306M01Rik, Abcc6, Erbb2, Pde6b, D11Ertd717e, 4930423C22Rik, 4930481B07Rik, Bid, Samd4b, Eppin, Sned1, Hcn3, Prokr2, 1810009J06Rik, D930020B18Rik, Gm19521, Atxn2l, 4930528A17Rik, D330005C11Rik, Ltf,
Slc25a23, Camp, Prop1, Tox2, Ppbp, Asic1, Mpped1, Ppnr, Panct2, 5330421F21Rik, D130023J23RIK, Abcg5, Ube2d-ps, Gli1, Tnfsf13, Naip5, Sbsn, Anxa9, Glt28d2, 5330439K02Rik, Mdfic2, 4833411C07Rik, Sec14l2, Sema4g, Vwa5b2,
9630050E16Rik, Gm10461, Ninj2, Egf
